Organism: Homo sapiens
Source: Enrichr library LINCS L1000 Chem Pert
Set type: genes differentially expressed after treatment with a drug or compound
Resource: https://clue.io/

Up-regulated or higher (63):
- CYP1A2 (cytochrome P450 family 1 subfamily A member 2)
- HDC (histidine decarboxylase)
- ZNHIT2 (zinc finger HIT-type containing 2)
- HUS1 (HUS1 checkpoint clamp component)
- RRP1B (ribosomal RNA processing 1B)
- TAX1BP1 (Tax1 binding protein 1)
- ZSCAN12 (zinc finger and SCAN domain containing 12)
- COPS7B (COP9 signalosome subunit 7B)
- SASH3 (SAM and SH3 domain containing 3)
- PTPN13 (protein tyrosine phosphatase non-receptor type 13)
- PPP2R5D (protein phosphatase 2 regulatory subunit B'delta)
- DEPTOR (DEP domain containing MTOR interacting protein)
- ZNF79 (zinc finger protein 79)
- MYCBP (MYC binding protein)
- NRIP3 (nuclear receptor interacting protein 3)
- ARID4B (AT-rich interaction domain 4B)
- CNPY3 (canopy FGF signaling regulator 3)
- ENDOU (endonuclease, poly(U) specific)
- ASB4 (ankyrin repeat and SOCS box containing 4)
- ZNF783 (zinc finger protein 783)
- DVL1 (dishevelled segment polarity protein 1)
- NPAS2 (neuronal PAS domain protein 2)
- ALDH3A2 (aldehyde dehydrogenase 3 family member A2)
- HNF4A (hepatocyte nuclear factor 4 alpha)
- IL16 (interleukin 16)
- CEP76 (centrosomal protein 76)
- ZRSR2 (zinc finger CCCH-type, RNA binding motif and serine/arginine rich 2)
- PARD3 (par-3 family cell polarity regulator)
- MLEC (malectin)
- ZPBP (zona pellucida binding protein)
- YME1L1 (YME1 like 1 ATPase)
- RNF167 (ring finger protein 167)
- ARHGAP22 (Rho GTPase activating protein 22)
- ATP5PF (ATP synthase peripheral stalk subunit F6)
- TCP11L1 (t-complex 11 like 1)
- ZFAND5 (zinc finger AN1-type containing 5)
- XK (X-linked Kx blood group antigen, Kell and VPS13A binding protein)
- NRXN2 (neurexin 2)
- CREB1 (cAMP responsive element binding protein 1)
- LOC100287483
- STK38 (serine/threonine kinase 38)
- ZSCAN16 (zinc finger and SCAN domain containing 16)
- CCKAR (cholecystokinin A receptor)
- TALDO1 (transaldolase 1)
- TNFRSF11B (TNF receptor superfamily member 11b)
- ZNHIT6 (zinc finger HIT-type containing 6)
- CAPG (capping actin protein, gelsolin like)
- TGM1 (transglutaminase 1)
- IQCH (IQ motif containing H)
- NUDT7 (nudix hydrolase 7)
- PTH (parathyroid hormone)
- ABI2 (abl interactor 2)
- KERA (keratocan)
- ARHGAP19 (Rho GTPase activating protein 19)
- CRBN (cereblon)
- SYNRG (synergin gamma)
- ZYX (zyxin)
- TAF6 (TATA-box binding protein associated factor 6)
- ZZEF1 (zinc finger ZZ-type and EF-hand domain containing 1)
- ZNF787 (zinc finger protein 787)
- TANC2 (tetratricopeptide repeat, ankyrin repeat and coiled-coil containing 2)
- ZNHIT3 (zinc finger HIT-type containing 3)
- SYTL2 (synaptotagmin like 2)

Down-regulated or lower (37):
ATP9A, GNAS, DYNLL1, FGFR2, YJU2, BAHD1, CRY2, ZNF821, RETREG2, ETV6, NIPSNAP1, LINC00574, ZNF862, GULP1, DMWD, IDE, GBX2, ZNF91, DDX17, BMP10, KIF18B, CD84, BLK, DNAH3, LYRM1,
BUB1, ARHGAP35, CROCC, ACTN4, ZNF83, ADGRB3, ST3GAL5, CASP10, SMC3, ASMT, FOXG1, TIMELESS

Set: CPC006 VCAP 6H-abt-888 (veliparib)-10.0
